Gene set: CPC006 WSUDLCL2 6H-BRD-K73261812-10.0
Species: Homo sapiens
Database: Enrichr library LINCS L1000 Chem Pert
Set type: genes differentially expressed after treatment with a drug or compound
Resource: https://clue.io/

Up-regulated or higher (91):
ANP32A, ABR, ACTG1, PDE4DIP, TRIM13, AICDA, C2CD5, ANGPT2, HECW1, ARG2, JUN, TGFB2, CUL4B, RAB3GAP2, SRCAP, SYNRG, EPHX2, CCDC30, BEND5, ZNF512B, GPRASP3, ADCY1, APBA1, CELSR3, TLK1,
HEMK1, DLEC1, ASB4, BIRC3, INPP5D, ADH5, DUSP26, HNRNPH2, MRPL15, BMPR1A, GRIK1, GPR22, APOBEC3A, CYP1A2, CROCC, MVB12B, MTMR7, VWA7, BMP8A, CAPN10, ASRGL1, GYS1, C5, PIN1P1, CDH3,
CAPN1, DAPK1, GATA3, DENND1C, DEFB1, CDHR1, UBE2C, KRT5, MIA2, DENR, TBC1D9, TESK1, TM9SF2, HOXB8, ERLIN1, ADIPOR2, BTD, NOX1, LHFPL6, AREG, REEP4, CYP3A7, RRP8, DPYSL4, GAP43,
TGM1, FBXL12, GNA11, ACTL6B, ADRA2B, CLU, KCTD14, NEU2, ARTN, MPIG6B, ITGA4, IFNGR1, ANGEL2, NPHS1, WDR7, PRAMEF11

Down-regulated or lower (53):
- BATF (basic leucine zipper ATF-like transcription factor)
- EML3 (EMAP like 3)
- CLCN7 (Cl-/H+ antiporter 7)
- CDC45 (cell division cycle 45)
- ALDOB (aldolase, fructose-bisphosphate B)
- DICER1 (dicer 1, ribonuclease III)
- LMF2 (lipase maturation factor 2)
- CASP3 (caspase 3)
- HNRNPL (heterogeneous nuclear ribonucleoprotein L)
- IGFBP2 (insulin like growth factor binding protein 2)
- CD55 (CD55 molecule (Cromer blood group))
- CACYBP (calcyclin binding protein)
- DSG2 (desmoglein 2)
- IDH2 (isocitrate dehydrogenase (NADP(+)) 2)
- NAXD (NAD(P)HX dehydratase)
- AFF1 (ALF transcription elongation factor 1)
- MELK (maternal embryonic leucine zipper kinase)
- GRN (granulin precursor)
- LPGAT1 (lysophosphatidylglycerol acyltransferase 1)
- MMP1 (matrix metallopeptidase 1)
- ADAMTS8 (ADAM metallopeptidase with thrombospondin type 1 motif 8)
- CNOT8 (CCR4-NOT transcription complex subunit 8)
- IGHM (immunoglobulin heavy constant mu)
- HSPH1 (heat shock protein family H (Hsp110) member 1)
- BAHCC1 (BAH domain and coiled-coil containing 1)
- ARL1 (ARF like GTPase 1)
- CHL1 (cell adhesion molecule L1 like)
- FBLN1 (fibulin 1)
- ATXN7L1 (ataxin 7 like 1)
- CXCL2 (C-X-C motif chemokine ligand 2)
- C19orf53 (chromosome 19 open reading frame 53)
- LHX1 (LIM homeobox 1)
- RETREG2 (reticulophagy regulator family member 2)
- HFE (homeostatic iron regulator)
- KPLCE (KPRP N-terminal and LCE C-terminal like protein)
- CENPC (centromere protein C)
- SNTB2 (syntrophin beta 2)
- DRAM1 (DNA damage regulated autophagy modulator 1)
- BCAT1 (branched chain amino acid transaminase 1)
- ADGRB1 (adhesion G protein-coupled receptor B1)
- CREBL2 (cAMP responsive element binding protein like 2)
- COL4A3 (collagen type IV alpha 3 chain)
- YRDC (yrdC N6-threonylcarbamoyltransferase domain containing)
- CDK16 (cyclin dependent kinase 16)
- CAPRIN2 (caprin family member 2)
- PGRMC1 (progesterone receptor membrane component 1)
- OGDH (oxoglutarate dehydrogenase)
- BAHD1 (bromo adjacent homology domain containing 1)
- CD24 (CD24 molecule)
- PDIA6 (protein disulfide isomerase family A member 6)
- IGFBP1 (insulin like growth factor binding protein 1)
- LDB3 (LIM domain binding 3)
- ST8SIA3 (ST8 alpha-N-acetyl-neuraminide alpha-2,8-sialyltransferase 3)
